HC-toxin
Homo sapiens, Harmonizome dataset LINCS L1000 CMAP Chemical Perturbation Consensus Signatures

Set type: small molecule perturbation
Association: gene-small molecule associations by differential expression of gene following small molecule perturbation
Measurement: gene expression by L1000 assay

Increased expression (3):
ALDOC, GCDH, PLA2G15
